MTNR1A
Homo sapiens, Harmonizome dataset LINCS L1000 CMAP CRISPR Knockout Consensus Signatures

melatonin receptor 1A. This gene encodes one of two high affinity forms of a receptor for melatonin, the primary hormone secreted by the pineal gland. This receptor is a G-protein coupled, 7-transmembrane receptor that is responsible for melatonin effects on mammalian circadian rhythm and reproductive alterations affected by day length. The receptor is an integral membrane protein that is readily detectable and localized to two specific regions of the brain. The hypothalamic suprachiasmatic nucleus appears to be involved in circadian rhythm while the hypophysial pars tuberalis may be responsible for the reproductive effects of melatonin. [provided by RefSeq, Jul 2008] (NCBI Entrez Gene Database, 4543)

Link: https://ncbi.nlm.nih.gov/gene/4543
Set type: gene perturbation
Association: gene-gene associations by differential expression of gene A following perturbation of gene B
Measurement: gene expression by L1000 assay

Increased expression (249):
IFITM1, FASN, IFIT1, CCP110, EVI2A, IKZF1, STK10, EPCAM, MNAT1, PAK1, CASP10, RB1, EFHD1, ID2, CLDN3, IFITM2, ISG15, SYT1, MECOM, FCGR3B, FCGR2B, MAGEA3, BGN, SH3BP4, CNPY3,
CCNF, CEP15, CXCL14, CD300A, LAMP5, CCNA2, GPR37, SLC2A4RG, HMGN5, GLO1, CD48, BLTP2, DAPK1, OIP5, TMSB15A, CBX3, LPCAT1, DACH1, DCXR, BIRC5, ABHD4, ITGA4, ASCL1, APIP, RSAD2,
THAP12, PRRC2A, CLGN, OSBPL8, RXRA, PODXL, TCF12, RRS1, GRP, TACSTD2, OAS3, STK3, ALG8, TXNDC9, PPM1H, FGFR3, WASHC4, DSCC1, SAC3D1, JCHAIN, CIT, PKP4, KIF20A, MYCL, LAPTM4B,
SLC37A4, NNMT, GALNT3, SLC27A2, LCP2, GAMT, SIGIRR, HMGB3, LEPR, ZNF652, THY1, LSM2, INSIG1, KLHDC3, SIX1, GCA, BIN2, XAF1, RMI1, EEF1E1, MAP2K6, PLXNC1, SLC27A5, RHOB, YEATS4,
PLCB1, PTP4A2, ASF1A, TPGS2, MFAP2, AKR7A2, RLIG1, PSIP1, GATA2, ARPP19, ITGB3BP, CLNS1A, TWIST1, MMP11, TDO2, NFE2, MZB1, RBBP8, ELN, KRT7, IDH2, SLPI, ARL3, TMEM176A, LACTB2,
TMEM106C, TAGLN, SUB1, FRAT2, FCGR2A, NRGN, PRKACB, SREBF1, SUV39H1, ZCCHC10, CKAP2, HMGB1, CCR1, AEBP1, TBCD, PRDX2, TSPAN13, RCN2, GGCT, WFDC2, PPP2R3C, LAMP2, TMEM14A, MICU2, CPB1,
MYB, ENPP4, ASNSD1, UBE2E1, DLGAP5, RPA3, ITM2C, SEMA4D, CRY1, SERPINI1, PAK1IP1, ANKRD46, GNAQ, TSEN2, OXA1L, IL2RB, F2R, SHTN1, MED13L, SNX10, NSMF, PRKCB, KAZN, STAU2, MS4A6A,
GNB1, SMYD2, CREB1, H2AC25, PBK, CRADD, TNFSF4, CEL, CHST12, DEK, SGMS1, KLHL23, EHMT2, FRZB, AASDHPPT, RFK, GUCY1A1, H2AZ2, USP18, MAGEA12, GNG10, HSD17B8, TCEAL9, IMPA2, DCK,
PPP1R14B, IGFBP2, ERG, CRLF3, SPAG5, SRP9, CDH11, NDUFB6, CSTF2T, KRR1, SPINT2, TMEM176B, SNRPG, CXADR, CD320, CRYM, NAT1, JADE2, EXT1, RAD21, THBS1, MTARC1, CEP70, COL18A1, RNASE1,
CTNND1, FBN1, PIGC, SLC25A15, MTERF3, CDK1, HERC5, CLEC11A, NCAPD2, ACTR6, S1PR4, SCD, MRPL48, FAM216A, CENPX, NELL2, KIF18B, ELF3, IFI44L, NQO2, FOLR1, CHN2, RPS6KA5, NPM3

Decreased expression (250):
TM4SF1, TFPI2, AKR1B10, SERPINB2, SRPX, HSPA1A, FABP4, CDKN1A, KYNU, RPS4Y1, CXCL5, FHL1, SULT1C2, CRYAB, PDE8B, TGFBI, AREG, AZGP1, C3, PEG3, BTG1, ATF3, HMOX1, MAP1LC3B, DES,
DUSP5, SGK1, SSPN, S100A10, IKBKE, KCNJ16, GADD45A, COL6A3, CHAC1, CRYBG1, SMAD3, PPP1R13B, MET, MCL1, SUPV3L1, PDZK1IP1, SERPINB5, KRT15, CYP27B1, MVP, FN1, TNFRSF21, S100P, ALB, RBMS1,
LHFPL2, CTSE, PRNP, RNF128, RGS13, GLA, EIF5, PYGB, CCNB1, SYNM, GM2A, ASPH, TNFAIP3, ISG20, P4HA2, FABP7, C7, SAT1, AKAP12, ACKR1, CTSA, APOB, HMGCS1, MCAM, PMAIP1,
SLC4A4, MT1X, SOX9, LY75, C1S, SLC7A11, KANK1, GLRX, EIF5A, ATP10B, BTF3P11, ASNS, HAND2-AS1, PKP1, LPP, LGALS3BP, LY6D, CITED2, MAOB, BHLHE41, CTSB, EGR3, ZNF185, P3H2, TNFRSF10B,
KLF4, DHDDS, MITF, NUDT9, GSPT2, JAG1, PPP1R3C, GCNT3, FGG, TFF2, G0S2, ITIH5, ATP1A2, FILIP1L, NEAT1, IL17RB, CEACAM6, LAMB1, LGALS4, STC2, PAPSS2, IER5, FOXO1, SLC38A1, SPRR3,
ECM1, OAT, DPYSL3, AGT, VEGFC, TLCD3A, HSD17B2, GOLGB1, SERPINB8, PHLDA1, CCL20, CYB5R2, DUOX2, LDB3, DSC2, SOBP, VAMP1, IL6R, ABCB1, TIMP1, CXCL8, NSDHL, SLC12A2, COL6A1, PSCA,
HLA-B, TMPRSS11E, EGR1, DNAJC2, DYNC1LI2, CAST, PRKCA, AP1G1, LMOD1, ABLIM1, SFRP1, SORBS1, PSAP, CLCA4, FOSB, DCHS1, CFD, AGR2, TMEM255A, MGLL, ALDH1A1, SMTN, NRCAM, FGB, CRCT1,
ADGRG2, DLK1, BMP2, FOXF1, MAOA, FOSL2, CACNA1D, ARHGEF2, DNAJB1, TIPARP, TLE4, KRT6A, CD36, XPNPEP1, SPRR2B, STOM, BAG3, ITGA3, ZBTB35, MAF, IFNGR1, TMEM43, RHCG, TFPI, FEM1C,
DLD, IGFBP5, DNAJA3, CXCL6, ITGA6, ERP44, RBPMS, SERPINB4, MIR22HG, ITGA7, MXI1, PTGS2, KCTD12, BEX1, REG1A, SETBP1, EPHA2, QSOX1, MAP4K4, PITX1, GABRP, SERPINB7, STC1, HOPX, VNN1,
BCL2A1, KRT81, DMTF1, F3, SPRR1B, PHLDA2, DIPK1A, GPR87, DSG3, RELB, SLC67A1, HLA-A, FHL2, UPP1, ABCC3, FCGBP, RELN, BIK, TNFRSF9, VGLL4, MXRA7, HECTD3, CSTA, CARD10, SMPX
